Gene list: ILDR2
Species: Homo sapiens
Database: Harmonizome dataset LINCS L1000 CMAP CRISPR Knockout Consensus Signatures
Description: immunoglobulin-like domain containing receptor 2.  (NCBI Entrez Gene Database, 387597)
Link: https://ncbi.nlm.nih.gov/gene/387597
Set type: gene perturbation
Association: gene-gene associations by differential expression of gene A following perturbation of gene B
Measurement: gene expression by L1000 assay

Increased expression (250):
XIC, RRAGA, GAPDH, SERPINA1, DHRS2, ANXA3, TNFRSF10B, SMC1A, CX3CR1, LGALS3BP, KANK1, PAK1, RELB, GAB2, IGFBP2, AREG, KLK10, NEDD9, OXTR, GNAS, FBN2, CD55, TICAM1, TNFSF10, MYOF,
ZBED2, SLC2A5, CLNS1A, CA12, CYP4B1, STC2, LAMB3, KRT81, VEGFA, AUTS2, PHLDA2, LAMC2, MX1, CXCL13, SFTPB, TGFB3, SULF1, CFI, SERPINH1, COL11A1, WFDC2, PLEKHB1, PRAME, CX3CL1, TNFAIP3,
IFIT1, SCEL, AGT, MET, IFI44L, SYBU, MVP, LYPD1, GPRC5A, BCL3, PXDN, ALOX5AP, MSLN, SIRT3, KLK7, HSPH1, XAF1, DNAJB2, FOLR1, IGSF3, DNAJA1, MTUS1, ISG15, ZFAND5, SCNN1A,
TNC, SFTPD, KLK5, KLK11, PPME1, CSTB, SYT17, CYTH1, GRAMD2B, PFN2, IFIT3, ITGA3, NOX4, SPON1, PRSS21, CLIC3, RUNX1, CYP27B1, RUBCNL, CXCL10, CD70, GSPT1, CCL20, NPC2, MNDA,
NFKB2, STAT1, MAGEA1, POU4F1, OAS3, BCAT1, PEG10, TRIM16, PTN, CDH2, PLSCR3, DDAH1, RPL36, WT1, TNFSF4, PGGHG, IFI6, TRIM22, UBE2H, CAPNS1, TNFRSF12A, IL6ST, UCP2, ATP9A, ZYX,
CTSB, ANXA9, MMP10, ATP6V0E1, FSTL3, SORL1, KMT5B, EIF2S3, IRF9, AAMDC, PLXNA1, COL5A2, HACD1, CEMIP, KIAA0040, SPSB1, MAGEA12, LSS, DCBLD2, PVR, SMARCA1, SON, SNX11, TNNC1, LTBP2,
HUWE1, BCAT2, LRP4, WNK1, IPO7, ODC1, MUC16, NFKB1, RPS6KA3, GYS1, KDM6A, EYA2, ANKRD11, S100A10, PKD1P1, STK38L, IL1RAP, MID1, PUF60, INPPL1, TPD52L1, HELZ, SEMA3B, NKX2-1, ELAVL1,
SEC14L1, TNS3, AFP, ERBB4, AMIGO2, CAPG, ADAM10, ZRSR2, STX12, GJA1, CD74, STUB1, SLC24A3, TP53I3, SPRR2B, SLC7A11, FOXG1, LONP1, MAGEA4, IL1A, CD200, GDE1, PRTN3, ROBO1, UBFD1,
LAMA3, LRRC15, COL7A1, PPFIA1, JUP, FARP1, TRAF3, GSDME, ZNF91, AP3D1, BECN1, GBP1, EEF2, CLTA, IL6R, DOCK9, GTF2IRD1, SCGB1A1, BICD2, TRIM32, LRIG1, GPD1L, P2RY2, PLPP2, NRG1,
CPD, PFKP, PRSS23, KRT15, HERC6, EIF5A, FOCAD, SGPL1, KDM5C, CDK2AP2, PIEZO2, NPIPA1, POLDIP2, ZC3HAV1, MID1IP1, TENT5A, LIF, ARSJ, LIMK2, PDZD2, AKAP17A, ETHE1, PTGER3, TCTA, CUL1

Decreased expression (249):
RPS4Y1, SSBP2, KDM5D, EIF1AY, CXCL12, AKAP8, CYP1B1, MAP7, FABP4, PRKACB, PRKAR2B, TFPI, PROM1, FRZB, GREM1, PTPRN2, ADH1B, DDX3Y, EEF1A2, CDCA4, KRT19, LEPR, VNN1, CD52, CXCL14,
OLFM1, PCSK1, PLN, JCHAIN, CCL19, RCAN2, SNAP25, INSM1, ANXA10, CD40, DCLK1, SRGN, CLU, HMGB2, AGTR1, WDR7, NFATC3, NUSAP1, FGF13, ID1, ITGAE, PLA2G2A, LTF, ADAMDEC1, TSPYL5,
BEX1, FHL1, S100P, CFH, TXNIP, GUCY1A1, AOX1, RPA3, CYTIP, OLFM4, PDGFRA, S100A7, PLEKHA5, ADH1C, HSD17B2, TUBB2A, CPB1, CEP15, C1R, SNX10, CD8A, PLPP3, PRDX4, CCL5, STMN2,
NR2F2, ADIRF, GNG11, PTGDS, LGALS1, LY75, C1orf115, COL6A2, ADGRG2, MAOA, PDLIM3, ITGB3BP, MGP, PID1, RNASE1, BMP4, MEN1, NFASC, PLA2G7, SPINK2, EAF2, MZB1, ANGPT1, PIP, HSD11B1,
TMSB15A, DCXR, ALDOB, TSPAN13, CARTPT, HAT1, MMP12, KLRB1, SEL1L3, FKBP11, SORBS2, FGL2, RAP1GAP2, ATP2A3, RELN, TCEAL9, TMEM47, MMRN1, TMEM45A, CYP3A4, CKS1B, DCN, FKBP1B, C7, MCOLN1,
MYH11, ISYNA1, CHGA, TMEM38B, GABRP, SPCS3, PRKY, CHGB, NR1D2, POLE2, PDIA3, USP9Y, LCK, PDE2A, SYT1, ANPEP, CHRDL1, TFF1, SUZ12, GALNT7, CDO1, IDO1, CDKN2C, FGFR3, CUTC,
GATM, PDE4D, CXCL5, ABCA8, TEX30, AQP3, PPP1R16B, CA2, AKR7A3, FCGR2B, DNASE1L3, P2RX5, IMPA1, VRK1, LPAR1, CTSK, NOTCH3, DPT, NPY1R, ANXA5, CYP26B1, DUSP5, FZD10, NUCKS1, AQP9,
CASP10, NPL, CHN2, RARRES1, TTTY15, NTRK2, COL4A3, NAP1L3, FABP5, HOXC6, SLC4A4, LXN, MYCN, CSF2RB, LYZ, NR1H2, GAL, LIN28A, SH3BGRL, RAPSN, CRYM, RTN1, GBA3, NDN, IGFBP4,
GOLT1B, MMP7, TPH1, NUDT1, CDC20, G0S2, C1S, TAGLN, GRB14, PCSK1N, FSTL1, IDH2, DPYSL2, CD1B, OIP5, GZMB, FMO3, HOPX, SLAMF7, HTATIP2, HMGCS2, NMU, RASGRP1, PPP3CA, CCL13,
RGS5, NPM3, NEMP1, C6, TM4SF4, FXYD2, COQ8A, CHRNA3, HMGN5, BIRC5, MYBL1, LYVE1, CLIC2, GBE1, CENPX, ITGA8, PLSCR4, FST, MAB21L2, KCND3, PDE9A, FBXO3, GGH, SFRP1
